# PRKDC CPC004 HA1E 24H:BRD-K09537769-001-02-4:10

Organism: Homo sapiens
Source: KEA3, L1000FWD kinase drug targets library
Content: genes that change under drugs that target the kinase (L1000)

Genes (447):
COL11A1, HEATR1, PLPP2, CNN1, STUB1, SH3GLB2, CST3, TMEM204, CAP2, HK2, TSPAN4, GAB2, ANXA4, MOCOS, EDNRB, PIP5K1B, FGF13, CYCS, S100A9, MNAT1, EIF1AY, NOTCH2, ABL1, SMAD3, ADAMTS1,
PKN1, MAGEA1, DNAJA3, MID1, ZBTB18, BEX3, MTUS1, SCG5, KLF5, FILIP1L, CAV2, BPHL, RRAGD, TIMM22, KRT7, CCND2, CAPN3, ELOVL6, MBNL2, SERPINE1, MAOA, USP9Y, OXTR, COL6A1, LMO4,
BCL2L1, MAP2K6, FNBP1, MTA1, TRIP6, MAP4, PDGFRA, HAL, NDRG1, DEFA6, CXCL10, XIST, VEGFA, CHIC2, KCNMA1, SLC6A15, TNFRSF21, PRPH, IFI35, PDK4, CALM1, ITGB4, COL8A1, TSC22D3, CD24,
ATP1B1, DDX3Y, CX3CL1, H2BC12L, HLA-DQA1, RAB11FIP1, ABHD2, GTPBP8, COL1A1, THBS4, CYTH1, CISH, PROM1, SULF1, COL4A3, CTSL, CD302, BIN1, MLANA, SEPTIN6, BGN, ABCG1, MN1, QDPR, ETV5,
ABCA8, IDH1, IL1R1, VEZF1, NELL2, IKZF1, SERPINH1, TGOLN2, CMAHP, KCNN4, BID, SIGLEC15, ADGRF5, TUBB6, CNPY2, RPS6KA1, MX2, TBX3, FAR2, IGLL1, BAG6, DKK1, ST6GAL1, CBS, GLUL,
POSTN, FGFR1, KCNMB1, UGT2B15, IL33R, ASPN, LAPTM5, EIF4B, CXCL11, ACTA2, RABGAP1, SPRED2, MFAP5, APBB2, CNPY3, SELENOT, TMC5, KRT10, USP18, CLCA1, NAP1L1, HSD11B1, AMIGO2, MBNL1, PPL,
GABRP, TOP1, LUM, PALLD, NFIB, RPS11, GNAS, CEACAM6, SUB1, TFPI, ACKR1, TPD52, PEG10, STK38L, PRAME, FLNB, RAPGEF5, OBSL1, COL4A1, PODXL, TFAP2A, ACTC1, RNASE4, CKAP4, TGFB1,
DCN, CYP24A1, S100P, GFPT2, THBS1, SS18, CDH11, SORT1, ACTN1, PLTP, COL4A2, SLC43A3, ABHD5, WFS1, MT1H, DENND1B, SLC6A14, DCT, PDE4B, LBH, PAX8, INHBA, FOLH1, GNB5, TSPAN8,
CLDN10, DEFA5, TRIB2, SPATS2L, HSP90B1, TMT1A, HIGD1A, SCGB1D2, IER5, RHOBTB3, CXCL8, PPARD, BIRC3, IGF1R, LIMCH1, MAF, ZFP36L2, COBLL1, LSM5, SERPINB2, HMOX1, MME, LAMC2, TNIP1, ZC3HAV1,
MPPED2, MYC, TGFBR3, GLIPR1, SLC2A3, NDN, BAZ1A, MSMB, VCAM1, SLCO3A1, ANO1, UGCG, EREG, PNMA2, TIAM1, STXBP1, ZMAT3, ACTG2, SPINT2, MT1F, CFB, MEF2A, FLRT3, CREB1, ATP10A,
MTSS1, PTGIS, EPRS1, BCL11A, CERS6, FYB1, ANOS1, PAWR, PBX3, LGALS3BP, GNPTAB, CPVL, INSIG1, CXCR4, SELENBP1, PNMA1, RPS4Y1, ACO1, TPM1, GSTM3, ABCA6, MYLK, SLC35A3, IGKV1-5, CD163,
BSG, TBC1D8, BCHE, HSPA14, CYP1B1, PTGS1, PEX11A, MSMO1, GUSBP3, CNN3, DPYSL2, ALDH3A2, SYNE3, HMGB3, PHLDA2, GAS1, SOX9, MGP, ACTN4, NMI, RGS5, PLXNB2, IGHD, CALD1, ASPA,
BASP1, MLEC, HAT1, UBE2G2, EPHB6, FABP1, H2BC12, AMPD3, PRKCH, SELENOP, MYH9, HBEGF, LAT2, MT1X, DEFB1, LMCD1, VSIG4, BHLHE41, EIF5, PRSS23, TUBB2A, MAGEA12, FTH1, CSRP2, PDLIM3,
UCHL1, TGFA, DTX4, PNP, EDN1, RAB5B, S100A8, PRSS21, SFRP4, DNAJB2, IDO1, DLC1, RAB33A, NEDD9, PLD3, CD74, CYP3A5, IL15, DPT, ELF1, KLF4, VWA5A, IL13RA2, KDM5D, RAB26,
PCBP2, KCNE4, MT1G, AKR7A2, FAM13A, DUSP6, CTSZ, TMEM45A, ALDH5A1, ANPEP, LIPG, GADD45B, PLAU, GRN, ITM2A, EPB41L3, COL5A1, ITGBL1, PTPRM, TPP1, CPA3, TSPAN31, NR1H2, GPX3, HSD17B11,
GLRX2, RPP38, FCGBP, TMEM176A, AGTR1, MBOAT7, IFI16, CFD, CCND1, SH3TC1, IRS2, CDC42SE1, TIMP3, DBI, FCER1A, TMEM97, HTATIP2, EGR2, EGF, ZCCHC2, PSD3, PHYH, CD36, PDLIM5, GATM,
TGFB2, ETS2, CCL2, RBP1, JCHAIN, MAPKAPK3, COMP, PTGDS, SPRY4, PHLDA1, ZG16, EPYC, NAT1, TSPAN7, GLDC, UGT2B17, NLRP2, PLP1, COL10A1, NRP1, HPGDS, F13A1, SNCA, PTN, RAD23B,
ADGRE5, COL6A2, FUT8, RTN1, MMP7, SNX7, MYO5C, SPON2, CTSA, COL8A2, PDE4D, JUN, PMEPA1, TRIM2, GREM1, FADS1, SYNM, TDO2, YWHAE, PLA2G2A, ME1, SRPX
